Organism: Homo sapiens
Source: CM4AI KOLF21J CRISPRi Gene Perturbation Atlas, Harmonizome

Up-regulated genes (206):
FOXN4, KIDINS220, SERPINB3, HBD, ANKRD20A1, GGPS1, BIRC7, PDCD1, NOTCH2NLR, NPIPA3, C18orf63, AMDHD2, CMTM7, TFDP1, EZHIP, DIRAS1, DRC5, TEX13B, XKR3, THAP5, NPR3, RNF183, RHAG, FABP2, APOA5,
SMARCA5, CABCOCO1, RHBDL3, CACNA1S, OCM, FGL2, PRSS57, DMRTC1B, PTGDR2, MYOM2, TMEM201, PAM, FBXO40, IZUMO4, PTPN20, ZPLD1, ALB, CPLX4, EPM2A, MT1B, CTXN2, EMCN, ELOVL3, CD302, LRRC14B,
BIVM, CTRC, OR9H1, NAA11, HOATZ, ARFGAP2, OGFOD3, RBP4, NUTM2A, TMEM270, FNDC7, TMEM179B, SMIM34, DLX3, AKT1, TM4SF20, CRH, ZNF630, INTS1, IFITM5, ANKS4B, FHL5, HTR5A, ENPP6, LSS,
REN, HNF1A, ASB13, FAM81B, SPATA6L, MEOX1, CELA3A, HCRTR1, KLRF2, EARS2, ZNF397, CCDC9B, CDCP2, TPBGL, VWA3A, TRIM15, TNRC6A, COL22A1, GOLGA8O, FGF17, GPR132, OPALIN, SLC13A1, NYAP2, OR10A2,
PARP12, CTXND1, CD80, HBA2, BTNL3, MS4A4E, DIRAS3, ADH1B, GIMAP4, KCNV1, EXOC4, MISP, SLITRK2, CTXND2, PBOV1, TREML1, ATOH1, DNASE1L2, PAX2, PCDHA1, CLEC4F, SLC4A1, SIGLEC11, DNAAF1, NPBWR1,
UNC45B, CXCL1, PXT1, PPP1R3A, PF4V1, WFDC8, SPDYC, C10orf67, CFAP157, HBZ, VTI1B, PCDHB8, NKX6-2, CTRB1, NF2, CDRT15, ADCYAP1, DAPP1, XCR1, ALPG, ZNF705A, PSORS1C1, CHI3L2, FFAR4, STEAP4,
PCDHB11, SIM2, PSAPL1, XKR6, CELSR3, HPR, C9, NIPAL4, MMP12, SYPL1, ACOD1, RRAD, AQP6, PTGDR, IDI2, KLHL29, NUTM2F, TACR2, LRP1B, KLLN, OPN1SW, GALNT5, DIRAS2, SPATA31E1, MAML1,
C5orf52, ERN2, GZMM, GPR75, FRG2C, GJB4, SPATA31C1, SERPINA11, UBE2G2, RAD51AP2, GPR12, CRYGN, ZNF329, RAX, POTEF, P2RY4, ADH1A, LRRC46, AKR1B10, ADGRA1, SETSIP, THOC5, ZNF280A, CYP7A1, PNLIPRP3,
PANX3, ANGEL1, SPMIP1, OVOL3, LOC107986837, TPSG1

Silenced gene: FBXO46
